# BRD-K13445266

Organism: Homo sapiens
Source: Harmonizome dataset LINCS L1000 CMAP Chemical Perturbation Consensus Signatures
Set type: small molecule perturbation
Association: gene-small molecule associations by differential expression of gene following small molecule perturbation
Measurement: gene expression by L1000 assay

Increased expression (214):
ZNF692 DPY19L2P2 FUT9 MGAM GGA1 INTS3 KDM5B KLHL23 MYO5C ACTR3B ADAM22 TREM1 ZNF85 PDS5B MPO LSM14B KCNN2 ABCC10 PHKB CEP68 SLC29A1 QTRT1 HTN3 TSPOAP1 PRTN3
LRRC14 HIC2 SMR3B KIAA0586 MACIR PIEZO1 ZNF107 SCAPER ZER1 HIRA DNASE2B SCMH1 KCNJ6 ATAT1 KIF5C HSP90AA1 HMGN1 ACTN1 SNHG14 ARHGEF10L PADI4 VIL1 IREB2 PILRB HAUS6
TMEM147-AS1 GGA2 MCM3AP-AS1 CSGALNACT1 BCL11A MBTPS1 WDHD1 RBM47 POLE PRC1 PEX11A LCT DDX46 FOXE3 RNASE2 CLIC3 ANKH SLC4A4 CASD1 KRTAP5-9 OXSR1 MIR600HG ADSS2 RBL1 AZU1
CLC LIN28A GRAMD1B ADCY2 CD177 C9orf40 ZNF117 SRRM1 KRT36 MORF4L2 PPP4R3B PFKP ZNF177 GABBR1 SIPA1L3 TAF6 PHLPP2 TSPYL5 TTLL12 MIR9-1HG BMP8A CFAP44 ZNF93 JOSD1 EHD1
ZNF529 MYH9 ZCCHC2 ZNF280D ATP11B BID OPRK1 FBXO41 PAX6 NSD2 ESRRG ZNF804A NCAN SMC4 MUC7 PAIP2B OGFOD2 KDELR3 SLC2A1 MCM10 UGT2B17 EPM2A REPIN1 HES1 DIRAS3
EEF1AKMT3 KCNJ4 MPP1 TCF20 APC SCAI PKD1 PLA2G1B UBR2 MPHOSPH6 CNKSR2 DGS2 ZNF518A LLGL2 HTN1 ACOX3 ACOT11 ZNF493 CFL1 RFPL1S MTARC1 SLC25A22 PDXDC1 DPF3 MINAR1
YBX1 RPA4 PEX26 ICE2 DMXL2 NANOG CAPN1 SUV39H2 GSE1 LZTR1 FLNA ZNF253 GCNT2 ZNF204P PCNT DCAF17 ORC2 SPINT2 PAX9 ZNF208 SLITRK2 MLLT3 BANP SLC20A2 ASIC3
DGKI RRAGA SLC7A5 ARMCX4 ZC4H2 TSPAN2 ARHGEF18 PLA2G5 NR3C2 ADGRA3 SLC15A2 FASTKD1 MNX1 KIF4A ZNF589 MGAT4C ZNF202 IMMT ADISSP FZD5 JRKL STX4 GABRA5 ANP32A EIPR1
BUB1B ARHGEF9 TUG1 CPLANE1 AP3S2 UPF2 DENND4C DYNLT1 HEATR3 GCG CROCCP2 CEP55 ERBB4 PCNX4

Decreased expression (203):
TIMP1, MMP10, PROS1, ARHGEF5, CFI, MAP4K1, HYAL1, SVEP1, IGF1, OSR2, IL37, NNMT, TNFRSF10B, CD19, CCL21, LIMS3, RARRES2, RNF39, FBLN5, CXCL14, PTPN6, PTHLH, CLDN3, C1R, MATN1,
MTFR1, MEOX1, SPON2, ROBO1, CST6, BAG1, SERPINA5, SERPINA3, TMEM176B, RELB, OSMR, HSPB8, SGK1, CFB, YOD1, PRKAA1, PLA1A, CCL19, MRPS15, IFNGR1, CXCL13, KANK3, DYNLT3, EGFR, GPR137B,
ZNF264, ITPKC, ABCB4, RBBP8, BCKDHA, UTP11, C22orf31, ABCA12, GSTT1, LAMA2, CHRNA9, FYN, FBLN2, DUSP14, OBP2A, UGCG, C4BPA, PANX1, IP6K2, KCNK15, HOXA5, CFH, TMUB2, TMT1A, SERINC3,
VEGFD, LACTB2, TMEM176A, ZMAT3, LHFPL6, MAPK13, IRF9, OGDHL, PTGDS, TFPI, CBR3, HTR3A, ACSM1, CLEC2B, ABL2, GLT8D2, PCOLCE, MARCHF6, ACVR1, FBXO2, EMX2, CITED1, GLB1L, MOB3B, ALDH1A3,
ANXA9, SELE, CXCR4, IL36RN, MMP26, LCN1, TCTN1, BPIFA1, ST6GALNAC2, STK17A, CPQ, CRTAC1, CYP1A1, MPPE1, NAPG, CAMK1, FLRT3, CD79A, C6, AHR, BCL7B, CGA, FMO2, IFI44, IL33R,
MFAP4, NT5M, MTRR, CLEC10A, GRM4, CDKL2, F10, CH25H, IL6ST, NFIL3, ZDHHC3, CD226, TWSG1, VTN, CTR9, AZGP1, SCN10A, MMP7, PMCH, PTPN2, GAREM1, IFI6, HFE, RALGPS2, SNAI2,
MMP19, TSHZ2, THNSL2, NR2C1, CTSF, CALHM2, ADGRG2, BHMT2, H2BC15, TRIM8, IFT54, COPS8, DHX8, CLDND1, PRKAG1, PAPSS2, CCL2, SP2, HMCES, ICAM1, TSPAN1, TIMM17A, CFHR2, ETNK2, ACKR1,
CLU, SPINT1, SNX4, SCNN1A, PAX2, IL1R1, F2RL2, RPS27L, SIX1, WBP4, FUZ, SPSB1, SPDEF, NGFR, MAF, FMO1, COL15A1, TRPC6, TNFSF14, CRABP2, PIEZO2, ITGB8, PTPRU, PLLP, LPGAT1,
DEFB4A, C1S, C3
